Organism: Homo sapiens
Source: Harmonizome dataset Carcinogenome Chemical Perturbation Carcinogenicity Signatures
Set type: small molecule perturbation
Association: gene-small molecule perturbation associations by differential expression of gene following small molecule perturbation
Measurement: gene expression by L1000 assay

Increased expression (62):
- PLS1 (plastin 1)
- TLR4 (toll like receptor 4)
- HERC6 (HECT and RLD domain containing E3 ubiquitin protein ligase family member 6)
- CCL2 (C-C motif chemokine ligand 2)
- STIMATE (STIM activating enhancer)
- BACE2 (beta-secretase 2)
- CAPN1 (calpain 1)
- ADGRE5 (adhesion G protein-coupled receptor E5)
- P4HTM (prolyl 4-hydroxylase, transmembrane)
- NR3C1 (nuclear receptor subfamily 3 group C member 1)
- CHMP6 (charged multivesicular body protein 6)
- NOSIP (nitric oxide synthase interacting protein)
- CYCS (cytochrome c, somatic)
- TIAM1 (TIAM Rac1 associated GEF 1)
- PLEKHJ1 (pleckstrin homology domain containing J1)
- ETS1 (ETS proto-oncogene 1, transcription factor)
- MLLT11 (MLLT11 transcription factor 7 cofactor)
- NENF (neudesin neurotrophic factor)
- CTSL (cathepsin L)
- ZDHHC6 (zDHHC palmitoyltransferase 6)
- CREG1 (cellular repressor of E1A stimulated genes 1)
- FASTKD5 (FASTK mitochondrial RNA regulator 5)
- AUH (AU RNA binding methylglutaconyl-CoA hydratase)
- P2RY14 (purinergic receptor P2Y14)
- TGFB3 (transforming growth factor beta 3)
- MAGEA6 (MAGE family member A6)
- CASP3 (caspase 3)
- CCL8 (C-C motif chemokine ligand 8)
- DIPK1A (divergent protein kinase domain 1A)
- BUB1B (BUB1 mitotic checkpoint serine/threonine kinase B)
- KHDC4 (KH domain containing 4, pre-mRNA splicing factor)
- POLE2 (DNA polymerase epsilon 2, accessory subunit)
- BAD (BCL2 associated agonist of cell death)
- TBXA2R (thromboxane A2 receptor)
- COMMD10 (COMM domain containing 10)
- MTERF3 (mitochondrial transcription termination factor 3)
- RPS6KA1 (ribosomal protein S6 kinase A1)
- ADH5 (alcohol dehydrogenase 5 (class III), chi polypeptide)
- DEPDC5 (DEP domain containing 5, GATOR1 subcomplex subunit)
- UBA3 (ubiquitin like modifier activating enzyme 3)
- PACSIN2 (protein kinase C and casein kinase substrate in neurons 2)
- ESF1 (ESF1 nucleolar pre-rRNA processing protein)
- IFI16 (interferon gamma inducible protein 16)
- CHEK2 (checkpoint kinase 2)
- GPATCH1 (G-patch domain containing 1)
- GPR65 (G protein-coupled receptor 65)
- CASP7 (caspase 7)
- CSF2RA (colony stimulating factor 2 receptor subunit alpha)
- PCBD1 (pterin-4 alpha-carbinolamine dehydratase 1)
- SNX10 (sorting nexin 10)
- PRAME (PRAME nuclear receptor transcriptional regulator)
- SACM1L (SAC1 like phosphatidylinositide phosphatase)
- FAH (fumarylacetoacetate hydrolase)
- TLR3 (toll like receptor 3)
- FAM3C (FAM3 metabolism regulating signaling molecule C)
- RNF130 (ring finger protein 130)
- TXNRD1 (thioredoxin reductase 1)
- MOK (MOK protein kinase)
- CXCL11 (C-X-C motif chemokine ligand 11)
- SPANXA1 (sperm protein associated with the nucleus, X-linked, family member A1)
- CD40 (CD40 molecule)
- BIN2 (bridging integrator 2)

Decreased expression (58):
PKIG, CCNB2, TSEN2, TCTN1, ZW10, NGRN, TARBP1, SUPV3L1, ZMIZ1, KDM3A, CHIC2, YTHDF1, FBXL12, CAB39, NT5DC2, MAPK13, HACD3, TBC1D10C, HEATR1, RPS5, AZGP1, REXO5, SCAND1, SLC35F2, NPDC1,
PSMB8, PEX11A, UNKL, PECR, CCDC85B, CTSD, CRYGD, RASL11B, ZNF586, POLR2I, STN1, DRC4, TOMM34, DNAJC17, NUBPL, PUS7L, SMARCB1, ZBTB44, GRN, TWNK, TCEAL4, APRT, CDC20, PHLDA2, S100A9,
RAB11FIP5, CEMIP, PHKG2, CLOCK, EFNA3, COL2A1, LOC112694756, AHDC1

Set: CRCGN011_HEPG2_24H:A07
picloram, technical grade 41.0 um perturbation at 24 h in HEPG2 (Carcinogenome)
